BRD-K09108485
Homo sapiens, Harmonizome dataset LINCS L1000 CMAP Chemical Perturbation Consensus Signatures

Set type: small molecule perturbation
Association: gene-small molecule associations by differential expression of gene following small molecule perturbation
Measurement: gene expression by L1000 assay

Increased expression (165):
IFT38, RPIA, NKAPD1, TBC1D8B, MTF2, BCL7A, SULF1, CD9, DYNC2I1, LZTFL1, CUL5, XYLB, ATF7, RARB, NTM, GCFC2, CEACAM5, ARHGEF10, KRR1, CD1C, POFUT1, ALPI, MXRA7, XAF1, SLC25A12,
TM9SF4, SH2D1A, TMEM100, BOLA1, MUC4, CD1D, SLC19A1, PIBF1, PRMT7, TRIM31, GRAP2, LRRFIP2, COL4A3, PAXBP1, PAXIP1, ZNF12, TGIF2, NSMF, KPNA3, VANGL1, PTPN3, CLDN4, SIX1, UQCC1, HSPA14,
EDNRA, MKRN3, ORC2, FMO3, MYLK3, OXLD1, TBX6, MX2, LBR, ACTR5, DCAF13, SLC25A15, SLC52A1, RHBG, CD3G, HOXB5, POLR1F, MTUS1, H2AC14, NTHL1, ETS2, PLP2, CDX2, DBH, BBOF1,
POGLUT2, LY86, ABCB7, ZFHX3, GPR35, PRPF40A, IFNAR2, CCZ1B, OSGIN2, H2AC13, OSBPL3, PRR14, TACC2, ENDOD1, PALLD, PKNOX2, RFTN1, LRP6, GPX1, HEY1, CPVL, TBC1D2, RWDD3, FPGS, ABHD2,
NACC2, CDC14B, NUBP2, CCDC170, SETMAR, TENM4, TLR5, EPS8L1, KYAT1, PLN, KATNIP, IFI44, AQP4, TRAT1, ATP7A, POU3F2, RASGRP1, SNRPD1, PTPRM, RAMP1, MN1, CADM1, CDK5RAP1, HEMK2, ABCD3,
MAB21L2, BTBD1, FOXC1, CLDN3, CD1E, RAB14, ZNF43, RB1, GTPBP8, ABCA3, PHOX2B, UBL3, DOCK1, UCKL1, ANKRD26, AASDHPPT, PNMA2, IGFBP3, DNAAF5, SETD6, GRK3, PPP4R2, ZNF248, TCEA1, SEC31B,
GSS, COX11, CPS1, CCDC57, LRP5L, RGS9, LDLRAD4, PIK3CA, ACVR2B, MPZL2, MICAL2, SAP30, TSEN2, HAT1, HOPX

Decreased expression (241):
MSRA, LGMN, USP2, SLC13A3, HAO2, SERPINB10, SLC22A6, RFPL1S, HECW1, HAX1, CUBN, PRDM1, PTH1R, SRP14, HSPA1A, CHAC1, LALBA, SLC22A8, SOX10, GLS2, BAHD1, IGF2R, RALYL, SSR2, OLFML3,
FMO1, OS9, ACRV1, DPYS, INHBE, ADGRA3, AQP2, PBLD, CMA1, RAP1A, MYO9A, SLC5A12, PGLYRP1, COL4A6, NAT8B, STOM, P3H2, ACP3, SOX3, SPG21, SLC12A1, STXBP5L, CXCL12, USP29, ZER1,
CRISP2, KIF21B, XBP1, TDP2, UMOD, SLC22A11, PRG4, STAT3, YTHDC1, PCBP1, CEBPD, KIAA0513, RTL8A, RAB17, FBXL5, APH1B, SERF2, KCMF1, ARHGEF2, TCL1B, SLAMF7, RALB, PENK, CADPS, SLC7A11,
FKBP2, APP, PARK7, TRAPPC6A, ADCY10, ZNF165, ANKRD55, GLYAT, SCAMP2, CRISP3, TSBP1, DAZL, IL6R, NME8, MICU1, SLC3A2, ARSB, CYP4A11, IVNS1ABP, SEC23B, KDM4A, MCF2, PAK6, HSP90AB1, ARPC2,
OR12D3, RAB3GAP1, PAQR5, RUNX1T1, SLC7A8, MAML1, ZNF804A, GNS, KCNMB1, TMEM258, BHMT2, CXCR2, CDK14, SLC12A6, XPNPEP2, COX4I1, SLC13A1, G6PC1, AARS1, MMP8, FCGR3B, TNN, ATP6V0E1, GFRA4, XKR8,
HSPA1L, ENPP2, EHD4, ASCC3, GHITM, ZFP69B, NDEL1, GLI3, CRP, ST8SIA3, NEFH, AFM, NES, RHOA, AFTPH, TMPRSS15, SLC5A2, RND3, TSPAN13, CHRM3, NCSTN, BCHE, NRBF2, DENND2D, NECAB2,
NAV3, TMEM109, KL, SFRP1, SEC31A, MLPH, TBC1D9, CRHBP, SLC16A7, RAD51, CPEB1, HSPA6, VKORC1, TJAP1, CRYBB1, STUM, VPS39, NCK2, DHX15, CACNA2D3, SEC16A, SMC1A, TADA2A, ATP5PB, REXO5,
TCP11, PHF24, BHMT, FTH1, ZDHHC7, IRF1, FKRP, SLCO4C1, ALB, TRIM26, TBCB, DNAJC1, SF3A1, TRAPPC8, EPX, PRND, PSAT1, WBP2, KLK13, CPM, MYO5A, ENO1, CETN1, CTDSP2, MC4R,
CNKSR2, LAPTM4A, OAZ1, BAG3, IBTK, FTCD, NHEJ1, AFF2, KCNK3, AKAP3, IL1A, MANEA, BCL2L13, YBX1, TXNDC15, MGLL, SEMA3A, SPG11, ADCYAP1, OCRL, COL4A5, MUC6, ETNK2, MMADHC, UBAP1,
ADD2, SNAP23, ERC2, RER1, MYL7, FEZF2, CHMP2A, PABPC3, PPA2, TSPAN15, NPHS2, TMEM97, TCP11L1, MEF2D, RASA1, NDUFAF1
